Gene list: GSE159446,GSE159449 1 V 0 TUNICAMYCIN MOUSE
Species: Mus musculus
Database: Enrichr library RummaGEO DrugPerturbations 2025
Study: GSE159446, GSE159449
Set type: genes differentially expressed after treatment with a drug or compound
Resource: https://rummageo.com/

Up-regulated or higher (1651):
Aars1, Aatf, Abcb6, Abhd2, Abi1, Abitram, Ablim1, Ablim2, Abraxas2, Abtb2, Acbd3, Acin1, Acot8, Acvr1, Adar, Adnp2, Adpgk, Aebp2, Aff1, Aff3, Aff4, Afg2a, Aftph, Airim, Akap8l,
Akirin1, Akna, Aktip, Aldh18a1, Aldh1l2, Alg12, Alg13, Alg2, Alg6, Alkbh1, Alkbh3, Alkbh5, Amigo3, Amotl1, Angel2, Ankfy1, Ankle2, Ankrd11, Ankrd28, Ankrd33b, Ankrd44, Ankrd50, Anks3, Ano6, Apba3,
Apbb2, Apmap, Apobec1, Apobr, Appbp2, Aqr, Arcn1, Arf6, Arfgap1, Arfgap3, Arfip2, Arfrp1, Arhgap12, Arhgap17, Arhgap20, Arhgap23, Arhgap39, Arhgap44, Arhgef2, Arhgef3, Arid5a, Arid5b, Arih1, Arih2, Ark2n,
Arl14ep, Arl4a, Arl4d, Arl5b, Armc5, Armc7, Armcx1, Armcx2, Arpc5l, Arrdc4, Asap1, Asb7, Ascc2, Ascc3, Asns, Aste1, Atad2b, Atf3, Atf4, Atf5, Atf6, Atg12, Atg13, Atg14, Atg16l1,
Atg4a, Atg5, Atmin, Atp13a1, Atp2a2, Atp8b2, Atrip, Atxn1l, Atxn2, Atxn2l, Aup1, Auts2, Avl9, Axin1, Bach2, Banp, Bbc3, Bbs4, Bbs5, Bcat1, Bcl10, Bcl2l13, Bcl6, Bcl7b, Bclaf3,
Bdnf, Bend4, Bet1l, Bfar, Bhlhe40, Bicdl1, Bin3, Birc2, Bloc1s6, Bltp3a, Bltp3b, Blzf1, Bmal1, Bnip2, Boc, Brap, Brd1, Brd2, Brd3os, Brd4, Brix1, Brox, Brpf1, Bsdc1, Btaf1,
Btbd10, Btbd8, Btbd9, Btg1, Btg2, Btg3, Cacnb2, Cacul1, Calcrl, Calr, Caml, Camsap1, Camsap2, Canx, Cars1, Casc3, Cass4, Catsper2, Cbfa2t2, Cbx4, Cbx8, Ccar1, Ccdc112, Ccdc134, Ccdc137,
Ccdc149, Ccdc174, Ccdc186, Ccdc28a, Ccdc47, Ccdc57, Ccdc59, Ccdc6, Ccdc86, Ccdc9, Ccnl1, Ccno, Ccpg1, Ccser1, Cct4, Cd2bp2, Cdk13, Cdk17, Cdk2ap2, Cdk5rap1, Cdk7, Cdkn2aip, Cdr2, Cdsn, Cdyl,
Cebpb, Cebpg, Cebpz, Cep104, Cep120, Cep43, Cep57, Cep89, Cept1, Cers3, Cers6, Cfap418, Cflar, Cftr, Chac1, Chd1, Chd2, Cherp, Chrm4, Chuk, Ciart, Cited2, Ciz1, Clcn3, Clcn5,
Clcn6, Cldn12, Clic4, Clint1, Clip4, Clk1, Clk3, Clk4, Cln8, Clvs1, Cmtr2, Cnbd2, Cnot3, Cnot4, Cnpy3, Cnst, Cntnap3, Cog3, Cog6, Cog8, Copa, Copb1, Copb2, Coq10b, Cox10,
Cpeb2, Cplane1, Cpne1, Cpox, Cpsf7, Cramp1, Crcp, Creb3, Creb3l1, Creb3l2, Creb5, Crebbp, Creld2, Crem, Crhr1, Crkl, Crls1, Crtc2, Crtc3, Cry1, Cry2, Csde1, Csgalnact2, Csnk1d, Csnk2a2,
Csrnp1, Csrnp2, Cstf3, Ctbp2, Ctdp1, Ctdspl2, Cth, Ctnnd2, Cttnbp2nl, Cul3, Cwc22, Cwc27, Cwf19l1, Cwf19l2, Cxcr4, Cyb5r1, Cyb5r2, Cyth2, Daam1, Dab1, Daxx, Dcaf10, Dcaf13, Dcaf5, Dclk2,
Dctn4, Dcun1d3, Ddi2, Ddit3, Ddit4, Ddr2, Ddx10, Ddx18, Ddx19b, Ddx21, Ddx27, Ddx31, Ddx41, Ddx42, Ddx50, Ddx52, Dedd, Dennd4a, Dennd5b, Derl1, Derl2, Derl3, Dhrs7, Dhx33, Dhx40,
Dis3, Dis3l, Dis3l2, Dlc1, Dlg1, Dlgap2, Dmtf1, Dnaja3, Dnajb11, Dnajb2, Dnajb5, Dnajb9, Dnajc1, Dnajc2, Dnajc25, Dnajc3, Dnd1, Dnttip1, Dnttip2, Dok5, Donson, Dpagt1, Dpf2, Drd1, Dtna,
Dus1l, Dus3l, Dus4l, Dusp1, Dusp11, Dusp14, Dusp16, Dusp4, Dusp6, Dusp8, Dyrk1a, Dyrk2, E4f1, Eaf1, Ears2, Ebna1bp2, Eda2r, Edc3, Edc4, Edem1, Edrf1, Efcab5, Efl1, Efnb2, Efr3a,
Egr1, Egr2, Egr3, Eif1ad, Eif2a, Eif2ak3, Eif2b3, Eif2s2, Eif3a, Eif3d, Eif3e, Eif4b, Eif4ebp1, Eif4enif1, Eif5, Elmod2, Eloa, Elovl7, Emc7, Eml4, Endov, Enox1, Epb41, Epc1, Epc2,
Eprs1, Eps15, Eps8, Ercc6, Ercc8, Ern1, Ero1a, Ero1b, Erp44, Errfi1, Esyt1, Etf1, Erf, Ets2, Etv3, Etv5, Etv6, Exosc1, Exosc9, Faf1, Faf2, Fam107b, Fam110b, Fam120b, Fam135a, Fam13c,
Fam167a, Fam184a, Fam193a, Fam220a, Fam53c, Farsa, Fastkd3, Fbrs, Fbxo11, Fbxo28, Fbxo33, Fbxo34, Fbxo38, Fbxo4, Fbxo42, Fbxo8, Fbxw11, Fchsd2, Fdxr, Fem1b, Fem1c, Ferry3, Fhip1b, Fhip2a, Fibin,
Ficd, Filip1l, Fip1l1, Fiz1, Flrt3, Fndc3a, Fndc3b, Fos, Fosb, Fosl2, Foxc1, Foxg1, Foxj2, Foxj3, Foxk1, Foxp1, Foxred1, Frmd6, Fsaf1, Ftsj3, Fxr1, Fzd4, Gab2, Gabpa, Gabpb1,
Gadd45a, Gadd45b, Gadd45g, Gak, Galnt14, Garem1, Gars1, Gas2, Gatad2b, Gcc1, Gch1, Gdap2, Rgs16, Gdf15, Gemin5, Gfpt1, Gga3, Ggcx, Ggnbp2, Git1, Git2, Gla, Glce, Gle1, Glipr2,
Gmeb1, Gmeb2, Gmnn, Gmppb, Gna13, Gnl2, Gnl3, Gnpnat1, Golga2, Golga3, Golga4, Golga5, Golgb1, Golph3l, Golt1b, Gopc, Gorab, Gorasp1, Gorasp2, Gosr2, Got1, Gpat3, Gpatch2l, Gpatch4, Gpatch8,
Gpcpd1, Gpr137b, Gpr137c, Gpr173, Gpr19, Gpr22, Gpr3, Gpr37, Gpr61, Gpr68, Gpr85, Gps2, Gpsm2, Gpt2, Grpel2, Gskip, Gtf2f1, Gtf2f2, Gtf2h1, Gtf3c4, Gtpbp2, Gtpbp4, Gtpbp6, Gtpbp8, Gys1,
Gzf1, H13, H3-3B, Hapstr1, Hax1, Hbegf, Hbs1l, Hcfc2, Hdac4, Hdac9, Hdlbp, Hdx, Heatr1, Heca, Herc4, Herpud1, Herpud2, Hey2, Hgh1, Hid1, Hinfp, Hipk1, Hipk3, Hjurp, Hk2,
Hmg20a, Hmox1, Homer1, Hps5, Hrh1, Hs6st1, Hsf1, Hsp90b1, Hspa13, Hspa14, Hspa5, Hspa9, Hyou1, Iars1, Ibtk, Ica1, Ice1, Ier2, Ifrd1, Ift20, Ift38, Il6ra, Ilf3, Imp4, Ing2,
Ing3, Ino80, Inpp5b, Inpp5j, Insr, Ints11, Ints12, Ints13, Ints15, Ints6l, Intu, Invs, Ip6k1, Ip6k2, Ipo9, Irf2bp2, Irf2bpl, Irs2, Isg20l2, Itfg2, Itga5, Itpkc, Itprid2, Itprip, Iws1,
Jade1, Jade3, Jak2, Jcad, Jdp2, Jmjd6, Jmy, Josd1, Jpt2, Jun, Junb, Kansl2, Kat6b, Kat7, Kat8, Kbtbd2, Kcmf1, Kcnf1, Kctd15, Kctd20, Kctd3, Kctd5, Kdm2a, Kdm4a, Kdm4c,
Kdm5b, Kdm6a, Kdm6b, Khdc4, Kif3b, Sco1, Klf10, Klf3, Klf4, Klf5, Klf6, Klhdc10, Klhl12, Klhl29, Klhl33, Kmt5b, Kri1, Krr1, Kti12, Larp1, Larp4b, Lats1, Lbh, Lclat1, Dld,
Leo1, Leprotl1, Lgals8, Lhfpl2, Lig3, Lins1, Lipa, Llph, Lman1, Lman2, Lmbrd1, Lmo4, Lonp1, Lonrf1, Lonrf2, Lonrf3, Lpin2, Lratd2, Lrch1, Lrig2, Lrrc28, Lrrc47, Lrrc59, Lrrc8c, Lrrfip2,
Lsg1, Lsm14a, Ltv1, Luc7l, Lysmd3, Maco1, Maf1, Maff, Mafg, Magel2, Magt1, Maip1, Mak16, Mamld1, Man1b1, Manf, Map3k4, Map3k5, Map3k7, Map4k4, Mapkapk5, Marchf11, Marchf5, Marchf7, Mark1,
Mark3, Mars1, Mas1, Matcap2, Mbd1, Mbd6, Mbnl2, Mcfd2, Mcl1, Mcm7, Mcph1, Mdfic, Mdm2, Mdm4, Med1, Med13l, Med15, Med26, Med7, Med8, Mettl1, Mettl13, Mettl14, Mettl16, METTL2A,
Mfsd11, Mia2, Mia3, Mib2, Mideas, Mios, Mis12, Mknk1, Mkrn2, Mlip, Mmaa, Mmadhc, Mmp28, Mnat1, Mnt, Mob3c, Mgat2, Mon2, Morc3, Mphosph10, Mrpl1, Mrpl9, Mrps18b, Mrps2, Mrps22,
Mrps30, Mrps31, Mrps9, Msantd7, Msl2, Mta1, Mta2, Mtbp, Mtcl1, Mtf1, Mtfr1, Mthfd1l, Mthfd2, Mthfr, Mtif2, Mtmr3, Mtmr4, Mtnap1, Mtpap, Mtrr, Mtss1, Mtus1, Mybbp1a, Mylip, Mynn,
N4bp1, Naa25, Nab2, Nadk2, Nans, Nars1, Nars2, Nbas, Nbr1, Ncbp1, Ncbp3, Nck1, Nck2, Ncoa3, Ncoa5, Ncoa6, Ndel1, Ndor1, Necap2, Nek7, Nelfa, Nfe2l1, Nrf1, Nfil3, Nfkbil1, Nfrkb,
Nfx1, Nfxl1, Nfya, Nfyb, Ngdn, Nhlrc2, Nhlrc3, Nifk, Nktr, Nmd3, Noazfp, Noc2l, Noc3l, Noct, Nol11, Myc, Arc, Nol8, Nol9, Nop14, Nop2, Nop56, Nop58, Npas4, Npc1, Nptx2,
Nr1d2, Nr4a1, Nr4a2, Nr4a3, Sf1, Nrbf2, Nrdc, Nrg3, Nrip1, Nrip2, Nsd3, Nsun2, Nucb1, Nucb2, Nucleolin, Nufip1, Nup188, Nup205, Nup54, Nup62, Nup88, Nup98, Nupr1, Nus1, Nwd2,
Nxf1, Odf2, Odf2l, Ogfod2, Orc2, Orc3, Orc4, Ormdl3, Osbp, Osbpl5, Osbpl6, Osbpl7, Osbpl9, Oser1, Osgin2, Osmr, Ostn, Otub2, Otud1, Otud4, Otud7a, Oxnad1, P3h1, P4hb, Pacsin2,
Pak1ip1, Pak5, Papola, Pappa, Paqr3, Pard6a, Parg, Parp8, Pax1, Paxbp1, Pcgf1, Pck2, Pcsk7, Pcyt1a, Pdcd11, Pdcd2l, Pdcl3, Pde12, Pde3a, Pde4b, Pdia3, Pdia4, Pdia5, Pdia6, Pdp1,
Pdzd8, Peli2, Per1, Per2, Pex3, Pfdn4, Pfkfb3, Pgm1, Pgm3, Phf10, Phf12, Phf13, Phf3, Phf8, Phkg2, Phospho2, Pi4kb, Pid1, Piga, Pik3cb, Pip5k1a, Pisd, Pithd1, Pknox1, Pla2g15,
Plaa, Plat, Plcxd2, Plekha5, Plekhh2, Plekhh3, Plekhm1, Plk2, Plk3, Plod3, Plpbp, Plrg1, Pmepa1, Pmm2, Pnkp, Poc5, Pogk, Pogz, Polh, Polr1c, Polr1e, Polr1f, Polr2c, Polr3b, Polr3c,
Polr3d, Polr3e, Polr3f, Ppan, Pphln1, Ppil4, Ppip5k1, Ppm1a, Ppm1b, Ppp1r12a, Ppp1r12c, Ppp1r13b, Ppp1r15a, Ppp1r15b, Ppp1r16b, Ppp1r8, Ppp2r2a, Ppp2r2d, Ppp2r3a, Ppp2r5e, Ppp4r1, Ppp4r2, Ppp4r4, Pprc1, Prdm4,
Preb, Prelid3a, Prep, Prickle1, Prickle2, Prkab1, Prkab2, Prkg2, Prkrip1, Prmt6, Proser1, Prpf3, Prpf38b, Prpf4, Prpf6, Prr14, Prrc1, Psat1, Psph, Ptchd1, Ptgs2, Ptk2, Ptpn11, Ptpn12, Ptpn23,
Ptprm, Pum1, Pum3, Pus3, Pwp1, Pxk, Pycr1, Pyroxd1, Qrich1, Qtrt1, Qtrt2, R3hdm1, Rab28, Rab33b, Rab39b, Rab3gap2, Rab40c, Rab8b, Rabgef1, Rabggtb, Rabl6, Rad52, Rae1, Raf1, Ranbp10,
Rapgef6, Rars1, Rasal2, Rasgef1b, Rasl11b, Rassf1, Rbak, Rbbp5, Rbbp8, Rbfox2, Rbm10, Rbm15b, Rbm17, Rbm18, Rbm22, Rbm33, Rbm34, Rbm39, Rbm48, Rbm5, Rbm7, Rbsn, Rcan1, Dsc1, Rcc2, Rce1,
Rchy1, Rcl1, Pan2, Recql4, Relch, Reps1, Rere, Rev1, Rgs7, Rhbdd1, Rheb, Rhot1, Ric3, Ric8a, Ric8b, Rimkla, Riok1, Riok2, Riok3, Ripk1, Ripk2, Ripor1, Rlf, Rlim, Rmp64,
Rnd1, Rnd3, Rnf111, Rnf114, Rnf121, Rnf138, Rnf146, Rnf182, Rnf185, Rnf20, Rnf214, Rnf216, Rnf217, Rnf25, Rnf4, Rnf44, Rnf6, Rnmt, Rock2, Rorb, Rpl7l1, Rpn1, Rps6ka2, Rps6kc1, Rps6kl1,
Rragc, Rrbp1, Rrn3, Rrp15, Rrp1b, Rrp9, Rrs1, Rsl1d1, Rsrc2, Rtl5, Rundc1, Rundc3b, Rwdd4a, Rxrb, Rxylt1, Rybp, Samd4, Sar1a, Sars1, Sbno2, Scaf11, Scaf4, Scfd1, Scpep1, Scyl2,
Scyl3, Sdad1, Sde2, Sdf2l1, Sec11a, Sec11c, Sec14l1, Sec16a, Sec22b, Sec23b, Sec23ip, Sec24a, Sec24b, Sec24c, Sec24d, Sec31a, Sec61a1, Sec63, Secisbp2, Seh1l, Sel1l, Selenos, Senp2, Senp5, Senp6,
Sepsecs, Septin11, Sergef, Serp1, Serpinb2, Serpinh1, Sertad1, Sertad2, Sesn2, Setbp1, Setd5, Sap130, Sft2d1, Sgk1, Sgms2, Sgpl1, Sgtb, Sh2d3c, Sh3bp5, Sh3rf1, Shmt2, Shtn1, SIAH1, Siah2, Siah3,
Sik2, Sik3, Sin3a, Sipa1l2, Sir2l1, Siral2, Skil, Slc12a2, Slc15a4, Slc16a1, Slc16a14, Slc17a6, Slc19a1, Slc1a4, Slc1a5, Slc23a2, Slc25a25, Slc25a28, Slc25a30, Slc25a32, Slc25a38, Slc25a44, Slc25a51, Slc2a1, Slc2a3,
Slc30a4, Slc30a5, Slc30a7, Slc33a1, Slc35b1, Slc35f5, Slc35f6, Slc38a1, Slc38a2, Slc39a7, Slc39a9, Slc3a2, Slc6a9, Slc7a11, Slc7a14, Slc7a1, Slc7a5, Slc7a6os, Slc9a9, Slk, Slu7, SLX1A, Slx4, Slx9, Smad1,
Smad4, Smad5, Smarca5, Smcr8, Smg5, Smg6, Smg7, Smim14, Smndc1, Smurf1, Snapc4, Snip1, Snrnp48, Sntb2, Snw1, Snx1, Snx24, Socs5, Socs7, Sp1, Spata2, Spata7, Spats2, Spcs2, Specc1l,
Spire1, Spns2, Spred3, Spring1, Sprtn, Spry2, Spry4, Spty2d1, Srek1, Srfbp1, Srm, Srp19, Srp68, Srp72, Srp9, Srpra, Srprb, Srrm1, Srsf11, Srsf3, Srsf4, Srsf5, Srsf6, Srsf7, Srxn1,
Ssh2, Ssr2, Ssr3, Sstr2, St7, St7l, Stam, Stambpl1, Stard3nl, Stard5, Stbd1, Stc2, Steap1, Stk38l, Stk40, Strn3, Stt3a, Stt3b, Stx18, Stx5a, Stxbp3, Stxbp5, Suco, Supt5, Surf2,
Surf4, Surf6, Syde1, Syf2, Synj2, Sypl1, Syt14, Syt4, Syvn1, Tab2, Tab3, Tacc1, Tacr3, Tada2b, Taf15, Taf1a, Taf1b, Taf1d, Taf5, Taf5l, Taf8, Tapt1, Tars1, Tasp1, Tax1bp1,
Tbc1d1, Tbc1d12, Tbc1d15, Tbc1d20, Tbc1d23, Tbc1d31, Tbc1d5, Tbc1d9, Tbccd1, Tbce, Tbl2, Tbpl1, Tbrg4, Tcea1, Tcerg1, Tcf12, Tchp, Tdg, Tead1, Tent4a, Tent5a, Terf2, Tes, Tet3, Tex10,
Tfam, Tfb2m, Tfe3, Tfg, Tfpt, Tgif1, Thap1, Thoc5, Thumpd1, Thumpd3, Ticam1, Tigd2, Timm29, Tinf2, Tiparp, Tk2, Tlk2, Tm9sf2, Tma16, Tmbim1, Tmcc3, Tmed2, Tmed9, Tmem11, Tmem120b,
Tmem128, Tmem131, Tmem132d, Tmem138, Tmem161b, Tmem214, Tmem248, Tmem268, Tmem39a, Tmem41b, Tmem74, Tmem87a, Tmem87b, Tmtc2, Tnc, Tnfrsf12a, Tnpo3, Toe1, Topors, Tor1aip1, Tor3a, Tox4, TP53BP2, Tra2b, Traf6,
Trafd1, Tram1, Trappc11, Trappc8, Trdmt1, Trib1, Trib3, Trim24, Trim27, Trim35, Trim39, Trim46, Trim47, Trim56, Trim66, Trim69, Trim8, Trim9, Trit1, Trmt1, Trmt10b, Trmt10c, Trmt13, Trmt2a, Trmt6,
Trmt61a, Trp53rkb, Trpc4, Trub2, Tsc22d1, Tsc22d2, Tspyl2, Tspyl5, Tsr1, Tsr3, Tstd2, Ttbk2, Ttc17, Ttc39b, Ttc9c, Tti2, Ttpal, Tubgcp2, Tubgcp3, Txlna, Txndc11, Txndc12, Txnip, Tyw5, U2af1,
Uap1, Uba5, Ubald2, Ubap1, Ube2g2, Ube2h, Ubfd1, Ubn1, Ubp1, Ubr5, Ubxn4, Ufd1, Ufl1, Ufm1, Uggt1, Uhrf2, Unc45a, Unk, Uso1, Usp12, Usp19, Usp36, Usp38, Usp42, Usp47,
Usp48, Usp6nl, Usp8, Utp11, Utp14a, Utp15, Utp18, Utp3, Utp4, Uvrag, Vars1, Vegfa, Vezf1, Vldlr, Wac, Wars1, Wasf1, Wdfy1, Wdfy2, Wdr26, Wdr3, Wdr36, Wdr4, Wdr43, Wdr45b,
Wdr74, Wdr75, Whamm, Whr1, Wipi2, Wtap, Xbp1, Xpnpep3, Xpo1, Xpo5, Xpot, Yars1, Yipf5, Yju2b, Ypel5, Yrdc, Ythdf1, Yy1, Zbed3, Zbtb10, Zbtb11, Zbtb2, Zbtb21, Zbtb24, Zbtb25,
Zbtb33, Zbtb35, Zbtb38, Zbtb43, Zbtb48, Zbtb5, Zbtb7b, Zbtb9, Zc3h10, Zc3h12c, Zc3h14, Zc3h15, Zc3h18, Zc3h3, Zc3h7a, Zcchc7, Zcchc8, Zcchc9, Zdhhc5, Zfp106, Zfp12, Zfp142, Zfp143, Zfp146, Zfp202,
Zfp207, Zfp24, Zfp260, Zfp263, Zfp280d, Zfp287, Zfp319, Zfp322a, Zfp346, Zfp36l2, Zfp385b, Zfp410, Zfp46, Zfp507, Zfp513, Zfp516, Zfp518b, Zfp592, Zfp598, Zfp609, Zfp628, Zfp639, Zfp652, Zfp655, Zfp703,
Zfp746, Zfp804a, Zfp821, Zfp830, Zfp865, Zfp93, Zfpl1, Zfpm2, Zfyve9, Zhx2, Zkscan1, Zkscan6, Zmpste24, Zmym4, ZNF180, ZNF184, ZNF189, ZNF221, ZNF23, ZNF248, ZNF25, ZNF3, ZNF324, ZNF35, ZNF358,
ZNF384, ZNF408, ZNF446, ZNF566, ZNF597, ZNF605, ZNF623, ZNF646, ZNF777, Zpr1, Zranb1, Sp2, Zscan21, Zscan22, Zscan25, Zscan26, Zswim1, Zswim8, Zup1, Zxdc, Zyx, Zzz3

Down-regulated or lower (1313):
Aacs, Aatk, Abat, Abca2, Abca7, Abcb10, Abcb7, Abcb9, Abcd1, Abcg1, Abcg4, Abhd4, Abhd8, Acaa2, Acaca, Acat1, Ache, Acly, Aco1, Aco2, Acot11, Acot13, Acox1, Acsf2, Acss1,
Actb, Actg1, Actr2, Acyp1, Adam10, Adam19, Adam23, Adamts15, Adcy5, Adcy6, Adcyap1r1, Add2, Adgrl1, Adk, Adprh, Afap1, Agfg2, Ago1, Agpat3, Agrn, Ahdc1, Aida, Aif1l, Ak1, Ak3,
Ak4, Akap5, Aldh1b1, Aldh1l1, Aldh5a1, Aldh7a1, Aldoc, Als2cl, Amer3, Amot, Ampd3, Anapc2, Angptl2, Ank, Ankrd27, Ankrd46, Ankrd6, Ano8, Anp32a, Anp32e, Antxr1, Anxa6, Anxa7, Ap2s1, Ap3m2,
Apba1, Apcdd1, Apeh, Apln, Apoe, Aqp11, Arap1, Arf3, Arhgef10l, Arhgef17, Arhgef25, Arl3, Arl6ip1, Arl6ip5, Arl8a, Arln, Armh4, Arpc3, Arpc4, Arpc5, Arpin, Arpp19, Arsb, Asap3, Asb1,
Ascl1, Asrgl1, Astn1, Atf7ip, Atl1, Atox1, Atp13a2, Atp1b1, Atp1b2, Atp2b2, Atp2b4, Atp5if1, Atp5mc3, Atp5me, Atp5mf, Atp5mg, Atp5mj, Atp5mk, Atp5pb, Atp5pd, Atp5pf, Atp6v0e2, Atp6v1a, Atp6v1e1, Atp6v1g2,
Atp7b, Atxn7l3b, B3galt5, B3glct, B4galt5, B4galt6, Bahcc1, Bcl11a, Bcl7a, Bcl9, Bcorl1, Bdh1, Bhlhe41, Bicd2, Blacat1, Bltp2, Bmp3, Bmpr1a, Bmpr1b, Bnip3, Bpgm, Bri3bp, Btbd17, Btd, Bzw2,
C1d, C1galt1c1, C1qtnf6, C2cd3, Cabp7, Cacna2d4, Cacng4, Cadm4, Calb2, Calcoco1, Calm1, Calm2, Calm3, Camk2b, Camkk2, Camta2, Cand2, Cant1, Capn1, Carm1, Casp9, Castor2, Cbr1, Cbr4, Cbx5,
Cbx6, Ccdc141, Ccdc177, Ccdc28b, Ccdc32, Ccdc80, Ccdc92, Ccnd2, Ccnd3, Ccne2, Ccng1, Ccnjl, Cd24a, Cd55, Cd81, Cd9, Cd99l2, Cdc25b, Cdc26, Cdc42ep2, Cdc42se1, Cdc42se2, Cdk2ap1, Cdkn2d, Cds2,
Celsr1, Celsr2, Cemip2, Cend1, Cenpb, Cep164, Cep250, Cetn2, Cfap97d2, Chd3, Chd4, Chd5, Chd7, Chmp2b, Chn1, Chp1, Chrna4, Chrnb2, Chst1, Chst11, Chst12, Chst15, Ciao2a, Cisd1, Cisd3,
Ckb, Cks2, Clasp1, Cldn10, Clmp, Clspn, Clxn, Cmpk2, Cmtm4, Coa3, Coch, Colgalt2, Coro1a, Coro2a, Cox14, Cox19, Cox6b1, Cox6c, Cox7a2, Cox7b, Cox7c, Coxfa4, Cplx1, Cplx2, Cpm,
Cpne2, Cpped1, Cpt1c, Crat, Crip2, Crocc, Cs, Cspg5, Ctc1, Scp2, Ctdspl, Ctif, Ctsa, Ctsb, Ctso, Ctxn1, Cul9, Cux1, Cxcl14, Cxxc5, Cyb5b, Cyfip1, Cyp2u1, Cyrib, Dag1,
Dazap2, Dbi, Dcaf7, Dclk3, Dctn5, Ddb1, Ddr1, Decr1, Dedd2, Def8, Dennd11, Dennd2b, Dffa, Dgcr2, Dhcr24, Dhcr7, Dhrs1, Dhx9, Dicer1, Dio2, Diras1, Diras2, Dixdc1, Dkk3, Dlat,
Dlg3, Dlg5, Dlx1, Dmac1, Dnajb1, Dnajc10, Dnajc5, Dnajc6, Dnajc9, Dnal1, Dnm1, Dnph1, Dock9, Dok4, Dolk, Dpysl2, Dpysl3, Draxin, Dstn, Dusp18, Dut, Dynll1, Dynll2, Dzip1, Dzip1l,
E2f2, E2f3, Ebpl, Ech1, Ecm2, Ednra, Eef1akmt1, Eeig1, Efna2, Efna3, Efna4, Efnb3, Egln1, Ehd3, Eid1, Eif4b, Eif4e2, Eif4ebp2, Eif4g1, Elfn1, Elmo2, Elovl2, Endod1, Enho, Enpp4,
Entpd2, Epas1, Epdr1, Epha4, Ephb2, Ephb4, Erg28, Ermp1, Etfb, Evc, Extl3, Faah, Fabp3, Fabp5, Fabp7, Fads2, Fam107a, Fam110a, Fam131b, Fam149a, Fam163b, Fam181b, Fam184b, Fam20a, Fam20b,
Fam222b, Fam234b, Fam32a, Fam3c, Fam81a, Fancd2, Fasn, Fat4, Fbf1, Fbxo2, Fbxo21, Fbxo25, Fcsk, Fdft1, Fem1a, Fen1, Fgf10, Fgf11, Fgf12, Fgf13, Fgf15, Fgfr3, Fgfrl1, Fhip1a, Fignl1,
Filip1, Fjx1, Fkbp1a, Fkbp4, Fkbp5, Fkbp9, Flrt1, Fmo1, Fndc10, Fndc5, Foxo4, Frat2, Frem2, Frmd8, Frmpd1, Fuca2, Fundc2, Furin, Fxyd1, Fxyd7, Fyco1, Fzd2, Fzd7, Fzd9, G3bp2,
G6pdx, Gabarap, Gabarapl2, Gabbr1, Gabbr2, Gabra4, Gal3st3, Galk2, Galnt1, Galnt2, Galnt4, Galntl6, Gamt, Garem2, Gas6, Gask1a, Gatd3a, Gatm, Gdf11, Gdi1, Gdpd2, Gdpgp1, Gfod2, Gfra2, Ggta1,
Gigyf2, Gja1, Gjd3, Glo1, Gltp, Glud1, Glul, Glyr1, Gm2a, Gmpr, Gnai2, Gnb1, Gng3, Gng7, Gnptab, Gpam, Gpbp1l1, Gpd1l, Gpr12, Gpr153, Gpr162, Gprasp1, Gprc5b, Gpx8, Gramd4,
Gria1, Grik3, Grik5, Grk2, Grk3, Gsn, Gtf2h5, Gusb, Gsr, Gyg1, H1f0, H2ac25, H2ax, H3-3A, H6pd, Hacd3, Hacd4, Hacl1, Hadh, Hadha, Hadhb, Hapln3, Hdac1, Hdhd2, Hdhd5,
Heatr5b, Hectd3, Hepacam, Herc3, Hes5, Hgsnat, Hif3a, Higd1a, Higd2a, Hip1, Hmgb1, Hmgb3, Hmgcr, Hmgcs1, Hmgn3, Hmox2, Hnrnpa2b1, Hnrnpab, Hnrnph2, Hnrnpul2, Homez, Hopx, Hpcal4, Hps6, Hsd17b11,
Hsd17b4, Hsd17b7, Hspa12a, Hspa1a, Hspa2, Hspa8, Hsph1, Htra1, Hyal1, Hyal2, Iars2, Icam5, Id4, Idh1, Idh3a, Idi1, Ifngr2, Ift140, Ift70b, Ift80, Iftap, Igdcc4, Iglon5, Igsf11, Igsf3,
Igsf8, Ilf2, Inava, Inf2, Ing1, Inhbb, Insig1, Iqsec1, Irf1, Islr, Ism2, Itfg1, Itgb5, Itm2b, Itpkb, Itpripl1, Jarid2, Jph4, Jpt1, Jup, Kank2, Kbtbd11, Kbtbd4, Kcna2, Kcnd1,
Kcne5, Kcnh3, Kcnip3, Kcnj10, Kcnj12, Kcnn1, Kcnn3, Kcnv1, Kctd10, Kctd14, Kdm2b, Khdrbs1, KIAA0930, KIAA1755, Kif1c, Kif26a, Kif5a, Kifap3, Kit, Klf13, Klf8, Klhl21, Klhl25, Klhl42, Klhl9,
L3mbtl2, Lamtor4, Lbr, Lcat, Ldha, Ldhb, Ldlr, Leprot, Lfng, Lgals3bp, Lgr6, Lhfpl4, Lifr, Limd2, Lingo1, Lingo3, Lingo4, Lix1, Llgl1, Lmnb1, Lnx2, LOC728392, Lpcat1, Lpcat3, Lpl,
Lrfn1, Lrp11, Lrp4, Lrp5, Lrp8, Lrrc3, Lrrc38, Lrrc42, Lrrc4b, Lrrc75b, Lrrc8b, Lrrn1, Lrrn2, Lrtm2, Lsm11, Lsm6, Lxn, Ly6e, Lynx1, Lypd1, Lypla1, Lztr1, Macroh2a2, Maf, Maged1,
Maged2, Magee1, Magee2, Mal2, Mamdc2, Maml2, Maneal, Map1a, Map2k1, Map6, Mapk3, Mapk8ip2, Mapre1, Mapre2, Mapre3, Marchf2, Marcks, Marcksl1, Marveld1, Matcap1, Mblac2, Mcee, Mcf2l, Mcm3, Mcm4,
Mcm5, Mcm6, Mdc1, Mdga1, Mdh1, Megf8, Megf9, Men1, Metrn, Mettl27, Mex3a, Mfap2, Mfsd1, Mgam, Mgat3, Mgat4b, Mgat5, Mgat5b, Mgll, Mgst1, Micos13, Micu1, Mif4gd, Miga1, Miga2,
Mims2, Minpp1, Mki67, Mknk2, Mllt11, Mllt6, Mmd, Mmd2, Mmp14, Mmp15, Mmp17, Mns1, Mpc1, Pfn2, Mpp2, Mpp3, Mpped1, Mrgpre, Mro, Mrpl11, Mrpl14, Mrpl16, Mrpl18, Mrpl34, Mrpl36,
Mrpl53, Mrps21, Mrps33, Msh2, Msi1, Msmo1, Msrb1, Mt3, Mtch1, Mtfp1, Mthfd1, Mtor, Mturn, Mvd, Mxd4, Mxra7, Mxra8, Myadm, Mycl, Myh10, Myh7b, Myl12b, Myo10, Myo18a, Myorg,
Nabp1, Nacc2, Nalf2, Napb, Napepld, Narf, Nasp, Nat8l, Nbeal2, Ncald, Ncam1, Ncan, Ncapd2, Ncapd3, Nckap5l, Ndfip1, Ndrg2, Ndrg3, Ndrg4, Ndst1, Ndst2, Ndufb11, Ndufb3, Ndufb7, Ndufc2,
Nedd4, Nedd4l, Nefh, Nelfcd, Neurl1a, Neurl1b, Nf2, Nfic, Nfix, Nfs1, Nherf1, Nhp2, Nicn1, Nipal3, Nipsnap2, Nisch, Nkain4, Nkap, Nlgn2, Nlgn3, Nod1, Nol3, Nol4l, Nop10, Notch2,
Cnp, Nqo2, Nr2f6, Nrarp, Nrep, Nrp1, Nrp2, Nsdhl, Nsf, Nsg1, Nsg2, Nt5c, Nucks1, Nudt5, Nup133, Nwd1, Nxpe3, Nxt2, Nynrin, Oaz2, Obscn, Ogdhl, Olfm1, Olfm2, Olfml1,
Olfml2b, Orai3, Osbpl5, Ost4, Oxct1, Pacs2, Pald1, Palm3, Paqr4, Paqr7, Paqr8, Pard6g, Parm1, Pbx2, Pbxip1, Pcdh20, Pcdha12, Pcdha3, Pcdhac2, Pcdhb15, Pcdhga12, Pcdhgc3, Pcgf3, Pcnx4, Pcyox1,
Pcyox1l, Pcyt2, Pdcd4, Pde1b, Pde4a, Pde6d, Pde9a, Pdgfa, Pdk2, Pdk4, Pdp2, Pet100, Pex19, Pfkfb4, Pfkl, Pfkm, Pfn4, Pgam1, Pgd, Pgpep1, Pgp, Phb1, Pheta1, Phtf1, Phyhip, Pianp,
Pigq, Pik3cd, Pik3ip1, Pkm, Pla2g7, Plbd2, Plcd1, Plcd4, Pld2, Plekha8, Plekhb1, Plekhb2, Plekho2, Plin3, Plpp3, Plpp6, Pls3, Plxna1, Plxna3, Plxnb1, Plxnc1, Pnma8b, Pnp, Pnpla3, Pnpla6,
Poglut1, Polr2b, POM121C, Pomgnt2, Pomk, Pomp, Pou2f2, Ppa1, Ppfia4, Ppia, Ppm1k, Ppp1r14b, Ppp1r18, Ppp1r3c, Ppp1r9b, Ppp2r2c, Ppp2r5d, Ppt1, Ppt2, Prdx1, Prdx2, Prdx3, Prelp, Prex1, Prkaca,
Prkag2, Prkar2b, Prkce, Prps2, Prr13, Prr18, Prr36, Prrt1, Prrt3, Cap1, Psd2, Psenen, Psma2, Psma5, Psme1, Ptgfrn, Ptgr1, Ptk2b, Ptma, Ptms, Ptp4a3, Ptpn3, Ptpn9, Ptprj, Ptprs,
Pmp22, Pxmp4, Pxylp1, Pygb, Qdpr, Rab11a, Rab11b, Rab11fip4, Rab1b, Rab31, Rab33a, Rab3d, Rab9b, Ralb, Ralgds, Rangap1, Rap1gap, Rap1gap2, Rapgef3, Rasa3, Rasd2, Rasl10b, Rassf2, Raver2, Rbm12,
Rbm24, Rcn2, Rdh11, Reep5, Ret, Retreg3, Rfx4, Rfx5, Rgmb, Rgs19, Rhbdf1, Rhbdl3, Rhno1, Rhou, Rida, Rin2, Rit2, Rlbp1, Rnaseh2c, Rnasek, Rnasel, Rnd2, Rnf144a, Rnf145, Rnf227,
Rnpep, Rnpepl1, Rpp25l, Rprm, Rps27a, Rps6ka4, Rragb, Rragd, Rrm1, Rrm2, Rsu1, Rtf1, Rtn3, Rtn4r, Rusc1, Rxra, S100a16, Sack1d, Sall1, Sall2, Samd1, Samd10, Sar1b, Sarm1, Sash1,
Satb1, Sbf1, Sbk1, Scara3, Scn2b, Scoc, Scrg1, Scrn1, Sdc3, Sdhaf1, Sdhc, Sdhd, Sec14l2, Selenoh, Selenon, Sema4a, Sema4d, Sema6b, Sema6c, Sema7a, Sephs2, Septin6, Septin9, Serinc5, Sesn1,
Setd1b, Setd7, Sez6, Sfxn5, Shank1, Shank2, Shank3, Shisal1, Shkbp1, Shroom2, Sidt2, Sigmar1, Sipa1l3, Sirpa, Skp1, Slc1a3, Slc25a1, Slc25a11, Slc25a12, Slc25a18, Slc25a23, Slc25a4, Slc25a5, Slc29a3, Slc30a10,
Slc35f3, Slc40a1, Slc41a1, Slc44a2, Slc46a1, Slc4a3, Slc4a4, Slc68a1, Slc6a11, Slc6a15, Slc72a1, Slc7a2, Slc8b1, Slc9d1, Slitrk1, Slitrk3, Smarca2, Smarcc1, Smarcc2, Smarcd2, Smim10l2a, Smim15, Smim18, Smim30, Smim45,
Smim7, Smoc1, Smpd3, Snap25, Snap29, Snca, Sned1, Snn, Snrpd1, Snrpd3, Snx7, Sod2, Sowaha, Sox1, Sox3, Sox5, Sox8, Spa17, Speg, Spop, Sprn, Spsb4, Sptbn2, Sptssa, Sqle,
Srcin1, Srd5a1, Add1, Sri, Srl, Ss18, Sspn, St3gal1, St3gal2, St3gal4, St3gal5, St6gal1, St6gal2, St6galnac4, St6galnac5, St6galnac6, Stab1, Stard4, Stat2, Steap3, Stim2, Stk36, Stmn1, Stmn2, Stmn3,
Stmp1, Stx7, Sumf2, Sumo2, Supt4a, Svop, Syn2, Syngap1, Syngr1, Synm, Synpo2, Syt11, Syt7, Tagln3, Taldo1, Tango2, Tap2, Tax1bp3, Tbc1d14, Tbc1d16, Tbc1d4, Tbr1, Tcaf1, Tceal1, Tcn2,
Tent5c, Tfdp2, Thrsp, Timeless, Timp2, Timp4, Tkt, Tlcd1, Tlcd3a, Tln2, Tma7, Tmbim6, Tmcc2, Tmem101, Tmem126b, Tmem131l, Tmem14a, Tmem151b, Tmem164, Tmem170b, Tmem176b, Tmem229b, Tmem267, Tmem44, Tmem50a,
Tmppe, Tmsb10, Tmsb4x, Tnfaip8, Tnfaip8l3, Tnfrsf21, Tnrc18, Tns3, Tom1l2, Tomm7, Tor1b, Tpcn1, Tpgs2, Tpi1, Tppp, Tram1l1, Trappc1, Trerf1, Tril, Trim71, Triobp, Trp53inp1, Tsc22d4, Tspan12, Tspan14,
Tspan17, Tspan3, Tspan7, Tst, Ttyh1, Ttyh2, Ttyh3, Tuba1a, Tuba1b, Tuba1c, Tubb2a, Tubb3, Tubb4a, Tubb4b, Tubg1, Tug1, Tusc3, Tvp23a, Txndc17, Ubap2l, Ube2d1, Ube2n, Ubl5, Uck2, Ugt8a,
Uhmk1, Uhrf1, Unc5a, Uqcc3, Uqcr11, Uqcrfs1, Uqcrh, Urod, Usp13, Usp35, Usp46, Vash1, Vat1l, Vcf2, Vdac1, Vgll4, Vipas39, Vps41, Vwa1, Vxn, Wbp1, Wbp1l, Wdhd1, Wdr19, Wdr6,
Wdr81, Wdtc1, Wipf3, Wnt3a, Wnt5a, Wnt7a, Wnt7b, Wnt8b, Wnt9a, Wscd2, Xylt2, Ypel2, Ywhab, Ywhae, Ywhag, Ywhah, Ywhaq, Ywhaz, Zbed4, Zbtb45, Zbtb46, Zc3h7b, Zcchc24, Zdhhc12, Zdhhc2,
Zdhhc22, Zdhhc23, Zfp239, Zfp41, Zfp467, Zfp706, Zfp90, Zfta, Zfyve28, Zic4, Zkscan5, ZNF853
